Silenced gene: XXYLT1
Species: Homo sapiens
Database: CM4AI KOLF21J CRISPRi Gene Perturbation Atlas, Harmonizome

Up-regulated genes (230):
ATP6V1H, ATP8B1, TGM3, B4GALNT4, RNF224, CXCL2, HMGA2, DCTN2, GUCY2F, CRTAM, EFCAB9, AQP7B, CPO, TBX3, ASB17, P2RY4, ITGA10, UBE2U, MYT1L, ATP13A5, CASP3, SRARP, TMEM176B, ZNF84, UNC45B,
CDH10, CLDN34, CLMP, CIMAP1B, SIGLEC16, SLC13A1, DRG1, CHRNB3, NLRC3, BORCS7, BAIAP3, SMPD1, PSORS1C1, SHOX2, SLC22A8, KCNS2, PCP4L1, MSLN, PABPC1, ACTA1, TMEM191C, BRD3OS, C20orf202, SEL1L2, TMPRSS11F,
ABCC9, CD14, SP6, RANBP3L, CDSN, ZMYND15, UBOX5, ZNF99, BZW1, DDC, SCNN1B, GMNC, SERPINB2, DNAH10, SLC12A4, IL7R, FAM221B, MARS2, KCNC2, SIX3, GRAPL, TLCD1, SI, CDKN2B, TTC7B,
OSR2, ZNF138, ROBO4, KLK5, CNTF, KLHDC7B, NME5, LYVE1, KCNK17, DNAJC5G, TMEM236, CARD18, SMIM45, TRIQK, LRRC61, AJM1, VSIR, GALNT9, MAP3K19, RAD51D, HSD3B2, SRSF1, ST6GALNAC1, GFAP, DLK1,
GBP1, TOX, BECN1, H3-7, SMIM35, TOMM20L, GBP5, TBC1D21, GBP3, GAL3ST2, CD163, APEH, DLX2, ERAP2, PLCD4, TPMT, SMTNL1, CPLX4, CIROZ, DEFB124, VAX2, CDKN2A, TAF9B, ZNF385D, ARHGEF40,
C15orf62, GSDMC, NAT16, HCRTR1, GHR, THAP6, DGCR6, RPEL1, AVPR1A, CBLN3, DCP2, LRRC53, SPG11, TAS2R19, SLC4A9, JPT1, LRRC70, SKOR2, TNFRSF6B, CIB4, CD248, DPH1, CTSS, NSG2, GPR37L1,
MR1, CLIC5, CFAP47, MRPL32, ATAD3C, ANKRD55, B9D1, CATSPERZ, DCC, PRPS2, LRRC10B, P2RX3, CAMK2D, KLHL31, ANKRD22, GDF10, OVCH1, OPTC, C10orf67, SRM, P4HB, LYSMD4, DOC2B, CACNA2D4, P2RY2,
CCR8, LTB4R2, TDRD6, GNRH2, FAM237A, IL6, SH2D6, HCRT, C1orf105, ZNF682, HSPB9, CEBPA, RAPGEF3, PDF, GPR22, RNF227, CIB3, FRMPD1, RDH10, HTR1B, RAET1E, FNDC8, PGAP4, PARM1, PABPC1L2A,
ME2, COPS6, ERGIC1, OR2A25, BLNK, DUSP22, ACOX2, C13orf46, CDH5, NTRK1, C7, MUSTN1, LURAP1L, TMEM86A, ARL2, TSSK4, DAPL1, PTK6, ADAM2, NPIPA9, RNF19A, JADE1, LOXHD1, ERVW-1, RBMXL2,
ZC2HC1B, P2RY11, SMCP, TMPRSS4, NOTCH2NLB
